# Glycidol-210 mg/kg in Water-Rat-Kidney-1d

Organism: Rattus norvegicus
Source: Enrichr library DrugMatrix
Set type: genes differentially expressed in rat or human cells and tissues after a compound
Resource: https://ntp.niehs.nih.gov/drugmatrix/

Up-regulated or higher (393):
Aadat, Abhd14a, Abhd14b, Abhd17c, Acaa1b, Acadm, Acox1, Acp5, Acsm2, Acta2, Adh1c, Adi1, Agrn, Agxt2, Ahcy, Ak4, Akr1b15, Akr7a3, Akt1, Aldh6a1, Anapc5, Anp32e, Anpep, Anxa5, Ap2m1,
Apbb2, Apoe, Arf4, Arid2, Arl2bp, Arl6, Arl6ip5, Aspg, Atp1b1, Atp5mc2, Atp5mc3, Atp5pb, Atp5po, Atp6ap2, Atp6v1c1, Bcap31, Bckdhb, Bckdk, Bkgd, Bri3, Bzw1, C10h5orf15, C13h1orf115, C1qbp, Calm2,
Canx, Ccdc80, Ccni, Cd63, Cdh1, Cdk11bl1, Cdo1, Cela1, Cept1, Ces1c, Cfl1, Chpt1, Chrna1, Ciapin1, Cib1, Clic4, Cltc, Cmpk1, Cnpy3, Coa5, Col4a1, Comt, Copa, Cox18, Cox5a,
Crtap, Cryab, Crym, Cs, Csrp1, Ctbp1, Cth, Ctsc, Cux1-ps1, Cxcl16, Cyb5a, Cycs, Cyp2e1, Cyp4a8, Dcakd, Dcph1, Dcxr, Ddx27, Degs1, Dhrs11, Dhtkd1, Dio1, Dpp4, Dram2, Dsp,
Dstn, Dusp7, Echs1, Eci3, Egf, Emc10, Epcam, Ephx1, Ephx2, Ermp1, Esd, Ethe1, Etnk1, Ezr, Fads1, Fat1, Fbp1, Fcgrt, Fermt2, Fh, Fmo1, G6pc1, Gabarap, Galnt11, Gatm,
Gclc, Gclm, Gdi2, Gipc2, Glmp, Glyatl2, Glyr1, Golga7, Gosr1, Gpat4, Gpx3, Gsr, Gstm1, Gsta3, Gstp1, Gstt3, H1f0, Hbs1l, Hcfc1r1, Hibadh, Higd2a, Hk1, Hmgn3, Hnmt, Hp1bp3, Hprt1,
Hsbp1, Hsf1, Htra1, Id3, Idh3g, Igsf11, Immt, Inmt, Irak1, Itgb1, Ivns1abp, Jup, Kat2b, Kcna2, Kctd6, Kdelr1, Kgd4, Kiaa1191, Klhdc8a, Pnp, Lactb2, Lamp1, Lamtor1, Ldha, Ldhb,
Litaf, LOC120102456, LOC690109, Lrp2, Lrpap1, Lypla2, Macir, Maf1, Mal2, Manba, Mdh2, Me1, Mesd, Mgat4b, Micos10, Miga2, Mpc1, Mpst, Mrpl17, Mrpl28, Msh2, Msrb1, Mtch2, Mtmr6, Mtx2,
Myh9, Ndfip1, Ndrg1, Ndst1, Ndufa3, Ndufaf8, Ndufb10, Ndufs7, Nedd4l, Nek7, Cbfb, Nherf1, Nipsnap1, Nit1, Nit2, Nlgn2, Nme1, Nme2, Nr0b2, Nudt4, Osbpl9, P4hb, Pabir1, Pah, Papss1,
Parp2, Pbld1, Pcbp1, Pcca, Pccb, Pck1, Pdk2, Pef1, Pfdn1, Pgam1, Pgk1, Pgrmc1, Phb2, Phospho2, Phpt1, Plau, Plekhb2, Plpbp, Plpp2, Pls3, Pnpla2, Pnrc1, Pole4, Pon2, Ppfibp1,
Ppif, Ppp1cb, Ppp1cc, Ppp1r1b, Ppp2ca, Ppp2r1b, Prdx1, Prdx2, Prelid1, Psma1, Psmb7, Psmc1, Psme1, Psmg1, Ptcd3, Tep1, Ptgr2, Pttg1ip, Pycr2, Pyroxd2, Rab11a, Rab17, Rack1, Ranbp1, Rap1gap,
Rbm39, Rbp1, Rexo2, Rfk, RGD1561181, Rheb, Rhoa, Rhoc, Rida, Rmnd5a, Rnf19a, Rnf5, Rpl10, Rpl29, Rpl6, Rps10, Rps15, Rps17, Rps3a, Rps8, Rraga, Rrp1, Scamp1, Scamp2, Sccpdh,
Scg5, Sdcbp, Sdhb, Sdhd, Sec31a, Selenbp1, Selenof, Selenop, Serp1, Serping1, Sesn1, Sgta, Sh2b1, Slc12a7, Slc19a1, Slc22a2, Slc22a5, Slc25a3, Slc25a33, Slc25a36, Slc25a45, Slc37a4, Slc3a1, Slc48a1, Slc7a7,
Slco1a1, Smad4, Smim14, Smpd1, Snx3, Snx6, Sod1, Sostdc1, Sparc, Spcs3, Spp1, Spp2, Sptbn1, Srsf5, Stard7, Stmp1, Sub1, Sult1c2a, Sypl1, Taf11l1, Taldo1, Tbc1d14, Tfam, Tgm2, Thada,
Thap4, Thnsl2, Timm13, Timm23, Tjp1, Tm9sf2, Tmbim6, Tmed10, Tmed2, Tmed4, Tmem14c, Tmem205, Tmlhe, Tmt1a, Tns1, Tpp1, Tpt1, Tram1, Tspan12, Tuba1b, Tubb4b, Txn1, Txndc15, Ube2z, Ugt2b7,
Umod, Unc5a, Upb1, Uqcrc2, Uso1, Usp33, Usp5, Vdac2, Vmp1, Vps29, Wdr83os, Wls, Xylb, Ypel3, Ywhah, Zfp330, Zfyve21

Down-regulated or lower (207):
Acaa2, Acadl, Acp2, Acy1, Add3, Adora3, Akr1a1, Alas2, Alcam, Anxa1, Aqp7, Armc10, Atp2b1, Atp5f1a, Atp5mc1, Atp6v0b, Atp6v1a, Atrnl1, Banf1, Baz1b, Bend5, C5h1orf210, Capn15, Ccng1, Ccnt2,
Cdc50a, Cdk19, Chmp6, Churc1, Cisd1, Cltrn, Cmbl, Col6a3, Cpd, Cpne3, Creg1, Cryz, Csde1, Ctsh, Cxcl12, Cxxc5, Cyb5b, Dao, Dapk1, Ddc, Ddx24, Ddx6, Dgkg, Diaph1, Dpp7,
Dus1l, Dusp2, Dync1li2, Eif2s1, Eps8, Erp29, Etf1, Fahd2a, Fgf9, Fst, Fth1, Fxyd2, Galnt2, Gbe1, Gc, Gda, Ggh, Glod5, Glul, Gpr21, Gpx8, Haao, Hao2, Hddc2, Herpud1,
Hip1, Hmga2, Hnrnpk, Hrg, Hspa5, Hspa8, Hypk, Ibsp, Id4, Igfbp5, Ikzf5, Inhbe, Ints13, Irf2bpl, Klf9, Klk1b3, Kmt5c, Krt7, Lamp2, Laptm4b, Ldhal1, Lman1, LOC302085, Ltap1, Ltbp4,
Lzts2, Macrod1, Map3k12, Map4k3, Marcks, Med1, Mmp2, Mpp1, Mrpl18, Mrpl43, Mrpl45, Mrps35, Mrps5, Msl2, Mxd4, Nap1l1, Nat8f3, Ndufa10l1, Ndufb8, Nf1, Nfe2l2, Nfib, Nid2, Nomo1, Nptxr,
Nr1h4, Nrep, Osgin1, Palm2akap2, Park7, Pdpk1, Pecr, Pfdn5, Pklr, Plpp3, Pmm2, Pmpca, Popdc2, Ppp4r3a, Prlr, Prph, Psma4, Psmb3, Psme2, Pth, Pth2r, Pts, Pxmp4, Rbis, Ren,
Retsat, Rfc1, RGD1561639, RGD1563521, Rnls, Rpl12, Rpl23, Rpl32, Rpp14, Rps11, Rps19, Rps20, Rpsa, S100a4, Sar1b, Sars1, Scn4a, Scnm1, Secisbp2l, Sert1, Sertad2, Setd3, Slc22a18, Slc25a30, Slc4a4,
Slc6a18, Slc7a12, Sod2, Son, Src, Srrm2, Stt3b, Tacr1, Tagln2, Tbca, Tgoln2, Tmed7, Tmem176a, Tnc, Tnpo3, Top1, Tpm2, Trappc5, Trappc6a, Tsc22d4, Txnip, Ube2b, Ubl3, Use1, Vps51,
Wbp1l, Wfdc2, Ybx1, Yrdc, Zbtb7a, Zfand6, Zfp36l1
